Organism: Homo sapiens
Source: Harmonizome dataset Tahoe Therapeutics Tahoe 100M Perturbation Atlas
Set type: drug perturbation
Association: gene-drug perturbation associations by differential expression of gene following drug perturbation
Measurement: gene expression by RNA-seq

Increased expression (100):
NCOA3, ZMYND8, CEP250, INTS6, LUC7L3, NDRG1, FBXL20, GRB10, LIMCH1, AGAP1, LPP, ACSS2, PARP14, VMP1, HNRNPA2B1, HNRNPC, PRRC2B, SP100, GBE1, ARID4B, PPP6R3, PTK2, GMDS, TBL1XR1, STAU1,
TRPC4AP, MCL1, CBFA2T2, KDM2A, RAD51B, CLTC, ZBTB20, DTNA, STAT1, RBM47, TRIO, EIF2AK2, BBX, VCP, RCOR1, LASP1, RAB7A, HSP90AB1, ITCH, ZSWIM6, SMG1, DENND1A, ANKRD11, DSCAM, CCNY,
FAM168A, SAMD12, ATXN1, SBF2, TMTC2, ITGA3, RPS6KB1, ARIH1, MIPOL1, RC3H1, GNB1, CDK13, TMEM123, EGFR, PRELID2, ITPR1, APPBP2, NCOA6, KRT86, AHCTF1, GNPDA1, RTN3, HNRNPU, KMT2E, UBR5,
LARP4B, CTNNA1, ZNF292, PLSCR2, FOXO3, PARD3, FAM219A, EFNA5, BAZ1A, TPD52, SMCHD1, ADIPOR2, VEGFA, AEBP2, ACACA, ANKRD17, DDX60, AFF1, MSI2, UNC13B, ZHX2, JMJD1C, SEMA4A, UBE2E2, AGO2

Decreased expression (100):
ERBB2, MT2A, NTN4, S100A8, FTH1, RPL23, SERPINB4, SERPINB3, PHLDB2, S100A9, OSMR, PTMA, ITGA2, RNF19A, SERPINA3, KAZN, UBC, INPP4B, HMGCS1, TRPS1, ELOVL5, SLC38A1, ELF3, TMSB10, ARL6IP1,
ALCAM, CD55, PIK3R3, SMIM14, TMC5, S100A7, RARRES1, TENM2, S100A14, MDM2, YWHAB, KLF6, ABHD17C, MUC6, IGFBP5, PABPC1, LOC102724023, INSR, SDC4, CFB, CEMIP, CALM1, P4HB, AHNAK, EXT1,
CALM2, BCAS1, CALR, S100A6, TXNRD1, NCAM2, ERBB4, ARHGAP42, GAPDH, CTNND2, IFNGR1, HIF1A, PDIA3, CCNI, ELL2, CEMIP2, LRP1B, NT5C2, THSD4, ARID5B, BASP1, HSPA5, TP53INP2, ANKRD30A, RPS27A,
POTEF, ITFG1, ACSL3, MYL12B, WWOX, SLC7A2, GATA3, MIEN1, S100P, ARHGAP29, BICDL1, NAALADL2, CTNND1, SEMA3C, RNASE1, CD9, DOCK5, SGMS1, COXFA4, DUSP6, PGR, NRCAM, NUCKS1, TMEM45B, MARCKS

Gene set: Pentamidine (isethionate)_BT-474
Pentamidine (isethionate) perturbation in BT-474 cell line (Tahoe Therapeutics)
